Gene list: ATP6V1A
Species: Homo sapiens
Database: Harmonizome dataset LINCS L1000 CMAP CRISPR Knockout Consensus Signatures
Description: ATPase, H+ transporting, lysosomal 70kDa, V1 subunit A. This gene encodes a component of vacuolar ATPase (V-ATPase), a multisubunit enzyme that mediates acidification of eukaryotic intracellular organelles. V-ATPase dependent organelle acidification is necessary for such intracellular processes as protein sorting, zymogen activation, receptor-mediated endocytosis, and synaptic vesicle proton gradient generation. V-ATPase is composed of a cytosolic V1 domain and a transmembrane V0 domain. The V1 domain consists of three A and three B subunits, two G subunits plus the C, D, E, F, and H subunits. The V1 domain contains the ATP catalytic site. The V0 domain consists of five different subunits: a, c, c', c", and d. Additional isoforms of many of the V1 and V0 subunit proteins are encoded by multiple genes or alternatively spliced transcript variants. This encoded protein is one of two V1 domain A subunit isoforms and is found in all tissues. Transcript variants derived from alternative polyadenylation exist. [provided by RefSeq, Jul 2008] (NCBI Entrez Gene Database, 523)
Link: https://ncbi.nlm.nih.gov/gene/523
Set type: gene perturbation
Association: gene-gene associations by differential expression of gene A following perturbation of gene B
Measurement: gene expression by L1000 assay

Increased expression (250):
RPS4Y1, EIF1AY, CA2, KDM5D, TLCD3A, GJA1, CA12, SLC4A4, PI3, CETN2, PITX3, IMPA2, FCGBP, CDCA4, SLC6A8, HOPX, AK4, RPS5, DDX3Y, SELENOP, GATM, FXYD3, AKR1B10, LGALS4, HSD11B2,
PLK1, MSMO1, DCK, ECI2, ADD3, CENPE, CHKB, USP9Y, HPGD, FAM162A, ACAT2, SPRR1B, MXI1, SFRP1, TMEM45A, ANG, CDC42, KDELR3, SPINK5, CRYBG1, CYB5A, KRT1, CYP3A5, CYTL1, SMCO4,
ATP2B4, FABP1, SLC16A1, IFT52, FERMT1, SATB2, ACO1, UGT2B17, GINS1, IL17RB, SUCLG2, GLRX5, SPRR1A, ALDH6A1, NHERF1, CHMP2B, NDUFA3, PLA2G2A, GAL, CEACAM7, CCNG1, GOLPH3L, PRDX2, CLCA1, PLPBP,
PRKCA, SPINK1, RLIG1, CCNC, DCXR, SKP1, PGAM1, SLC26A3, CSTA, LTB, MRPL39, UGT2A3, PSMD10, ACTG2, MME, BIRC5, TCTN2, CRYL1, DNAJA3, COLEC12, ANXA6, COMMD10, UGT2B28, DLD, SKIC8,
RAB4A, E2F2, DCTN3, APEX1, CHP1, ATP5F1C, TMEM38B, SAR1B, MEX3D, AURKA, CCL20, MPC2, AOC1, DYNLT1, NDUFB5, EGLN3, MUC4, CLDND1, RPS26, DMAC2L, SELENOW, ADH1C, FOXF1, PFDN5, FIS1,
CDCA3, SERPINB3, ZDHHC6, MGST3, TDP1, STOM, DOK5, SET, CTSG, MS4A12, HIGD1A, TMEM168, BPHL, PPA2, ASH2L, PRKAR2B, ID4, PSRC1, ALDH9A1, TMEM14B, PLP1, S100A2, PSME1, F2RL1, CGRRF1,
PEX3, DUSP22, B3GNT1, NDUFA9, EMP3, HAUS4, LY6D, POLE2, ZG16, TFDP1, TFPI, VCAM1, SDC4, RWDD1, SCD, ARPC1A, PTGER3, HILPDA, SCP2, RELB, CEL, NCOA4, S100A14, RAB13, NXT1,
SEPHS1, ID3, KHDRBS3, CAMK2N1, CNN1, SERPINE2, ARPC5, FZD5, TYRP1, CPVL, H1-10, SIVA1, UBE2A, TSPAN8, PLS1, RAP1A, CRIP1, NFKB1, PAPSS2, DARS2, PCCB, VBP1, TMEM106C, PCNA, BAALC,
MATN2, ADORA2B, ENSA, HMGCS2, OXSM, SPARC, DLEU1, ADI1, ZDHHC4, SPRR2B, TMEM50B, RPA3, MEIS2, SCD5, NSL1, SOD2, CCL5, NMB, RPRD1A, CCNB1IP1, CD59, SNRNP25, MPC1, LSM3, ATP5PB,
ATRAID, AMDHD2, POLB, ATG5, MT1E, LSM1, NDN, BEX3, SUCLG1, DEFB1, HMMR, GSTO1, GTF3A, C1orf54, SDHC, STOML2, SPC25, CCNA2, ACVR1B, DLAT, PHLPP2, CHPT1, APOC2, BET1, STX8

Decreased expression (248):
XIC SMC1A HSPA1A KRT7 IFI27 RB1 MAGEA3 ADGRF5 MX1 PCDH9 BGN LIMCH1 CCP110 KYNU CCN2 POU2AF1 IKZF1 DDX3X BASP1 NEFH RGS16 RHOB NRCAM LAMP5 ISG15
PLXNC1 CD163 LAMP3 EGR1 COMP MAGEA12 CYP1B1 P2RX5 UCP2 INHBA PPP1R15A BRD4 HSPH1 QPCT ALDH1A1 IFI6 S100A11 VWF CHGB MGP SIK1 JMJD1C APOD FOSB CDKN1A
ZEB2 BRD2 CYP4B1 CD55 DKK1 AMIGO2 CES1 SFRP4 PLAAT3 DOCK9 G0S2 PAX5 OSBPL10 GNG11 PLXNB2 DYNLL1 MFAP3L TGFBI GARS1 CADM1 MAP7 TPPP3 TSPYL5 DNAJB2 COL11A1
LY6E WIF1 MTUS1 RCBTB2 AKR1C2 IFI44L AKR1C1 GRN SEC14L1 TUBA4A DUSP10 PABPC4 SEMA3C GALC NEAT1 SNAP25 XAF1 MEF2C SLC7A5 BTG1 VEGFA LMO2 FNDC3B IFIT1 TBX2
ACSL1 DDX42 PHIP OAS2 TBC1D9 COL10A1 IRS1 PLXND1 CDK5R1 AEBP1 BHLHE41 EDNRA VLDLR SYT1 ADRM1 CHST2 CACNA2D2 UBA1 MCAM LIMS1 LAMA5 TRIB2 PLK2 S100A12 AGR2
ABHD4 LEF1 TARS1 TPD52L1 KRT18 AGRN DDAH1 SPOCK1 MYH9 CXADR DCLK1 SASH1 RRBP1 MNAT1 MZB1 QPRT NPEPL1 WARS1 CRISPLD2 DNAJC6 GADD45A GOLGA8H SMARCA2 ZNF160 THBS4
KDM5C IFI44 SLC20A1 SMARCC2 HS2ST1 HMOX1 PARP12 CHST1 NUMA1 PALLD CUX1 CPM ATP8A1 SLC75A1 SRSF11 CASP10 FBXW12 ARHGDIB CSGALNACT1 VAMP2 LTBP2 MERTK BAZ2B GUCY1A1 USP9X
TGFA RABEP2 CLPX SLC3A2 SLC39A8 UBR4 AKR1C3 ABHD2 ABCB6 HCLS1 IFIT3 SNAPC1 SLC34A2 SEC62 HDAC9 PLEKHM1 EHD3 ZNF638 IRAG2 CD36 CAVIN1 MAGEA1 PNOC OAS3 KLHL24
HOXC6 EPCAM HERC6 DDX21 IRF7 RIN2 CYTIP BBX CLCN4 NFIB TRIB3 AHR ARAP1 PELI1 TBC1D8 NKX2-1 SORBS2 BAG3 HOXC10 TRIM44 RASGRP3 CDK5RAP3 NID2 PRKD2 ESR1
FXR1 MCM2 HLA-F ATP8B1 HSPG2 H2BC5 NDNF CDH5 GALNT2 NEU1 ST6GALNAC5 GRK5 PNMA8A RSAD2 MAPK8IP3 MCOLN1 TNS3 EPB41L3 KMT5B HERC5 RETREG2 NBPF10 ELF5
